Organism: Rattus norvegicus
Source: Enrichr library DrugMatrix
Set type: genes differentially expressed in rat or human cells and tissues after a compound
Resource: https://ntp.niehs.nih.gov/drugmatrix/

Up-regulated or higher (282):
Hk1, Hhatl, Pdk2, Coq9, Cdip1, Psmd11, Prpsap2, Mdh1, Ndrg4, Wdr83os, Aqp7, Mlip, Med1, Eef1b2, Tmem141, Lamb1, Bhlhe41, Pklr, Chchd3, Rapgef5, Slc12a7, Gspt1, Itpa, Ndufa10l1, Ywhag,
Eif2s1, RGD1564906, Coq7, Smad5, Id1, Vegfb, Ccr5, Tie1, Dab2ip, Tln1, Sox18, Cyb5b, Casq2, Fkbp1a, Fth1, St3gal5, Pola2, Smyd2, LOC100125365, Gclm, RGD1561181, Rps11, Rtl8a, Lrpprc, Ppif,
Nfib, Ngdn, Ccnd2, Ndufa5, Inhbe, Gmpr, Unc119, Tsc22d4, Sert1, Psmc2, Trim63, Me3, Dusp2, Lamtor1, Pnpla2, Pmm2, Ehd2, Kmt2b, Gatad2b, Anxa5, Acadvl, Sult1a1, Pde2a, Rangrf, Phldb1,
Trex1, Rps15, Cisd3, Dgat2, Pabir1, Fam111a, Arhgap21, Eml2, Pcsk7, Gpihbp1, Kcnt1, Fbxw5, Ldhb, Ndufaf8, Ciao2a, Mrps9, Pfdn1, Adsl, Dhrs7c, Nisch, Mrps18b, Hrg, Chkb, Cmbl, Obscn,
Decr1, Cyp4b1, Trim72, Eci3, Isg20l1, Lgals1, Mrps23, Stx4, Atp5f1d, Rhobtb2, Mrpl17, Phpt1, Ppm1f, Fabp4, Usp2, Capn15, S100b, Sptbn1, Src, Itgb1bp2, Ttn, Cox17, Vps51, Arhgef7, Acadl,
Psmb3, Mif, Ramp2, Tmem134, Id3, Kcna2, Nipsnap1, Atp5po, Tmem126a, Pts, Map2k5, Wbp2, Cd63, Atp5mc1, Ndufb7, Notch1, Herpud1, Araf, Lamp1, Smim7, Hikeshi, Aifm1, Fh, Atp5mf, Suclg1,
Mtarc2, Rpsa, Mag, Pdrg1, Tle5, Mlycd, Rufy1, Hmgn1, Akt1, Tcea3, Faap24, Hipk2, Coq3, Rnf166, Ldaf1, Fitm2, Fkbp5, Adora3, Ets2, Mmp2, Ephx2, Timm10, Mylk3, Crym, Ap2m1,
Col6a1, Adamtsl4, Actn2, Slc25a4, Ppp3r1, Tacr1, C13h1orf115, Hspa4, Wipf3, Idh3g, P2rx2, Foxa3, Cpt2, Scn4a, Acta1, Banf1, Myl3, Sparc, Apoo, Mrps14, Rpl32, Pik3ip1, Psmb9, Retsat, Swi5,
Spop, Mdh2, Tns1, Hmga2, Mpst, Dcakd, Psmc4, Rps3a, Arid2, Aph1a, Pcca, Mtr, Fmc1, Itga7, C19h1orf198, Cidea, Mcee, Slc25a3, Smtn, Srsf5, Cryab, Hcfc1r1, Plpp7, Adra1b, Rpl39,
C20h6orf136, Tomm22, Baat, Sesn1, Tcf4, Uqcc1, Atp1b1, Ldb3, Hadh, Plec, Alas1, Samm50, Tmem82, Pcmtd2, Zeb1, RGD1565889, Mybpc3, Plekhf1, Alad, Glod5, Gpcpd1, Mrpl18, Cav1, Acads, Pxmp2,
Cox14, Nexn, Acox1, Fam162a, C1qbp, Cox8b, Ywhah, Csnk1d, Sparcl1, Ifngr1, Chst10, Psmd2, Lman1, Plxnd1, Pdlim1, Gstp1, Rpl6, Nptxr, Jup, Srrm2, Acadm, Clic5, Cuta, Prdx1, Rpl10,
Pecr, Ptp4a3, Tob2, Acat1, Dsp, Slc25a20, Ccng1

Down-regulated or lower (318):
Abra, Acaa2, Ackr3, Acot13, Acta2, Adamts1, Adprhl1, Afg3l2, Akr1a1, Akr1b1, Alas2, Aldh3a2, Alpk3, Amfr, Anapc5, Ankrd10, Anp32e, Anxa1, Ap1s2, Apoe, Arf4, Arl2bp, Armcx3, Atf3, Atp2b1,
Atp5f1a, Atp5f1c, Atp5mc2, Atp5mc3, Atp5pb, Atp6ap2, Atp6v1c1, Bag3, Bckdhb, Bmal1, Bpnt1, Bri3, Btbd1, Btf3, Btg2, C1qa, C1qb, C1qc, Calm2, Calm3, Canx, Casq1, Cavin1, Cavin3, Ccdc141,
Ccl6, Ccn2, Ccni, Cd1d1, Cd36, Cd48, Cebpd, Cggbp1, Chpt1, Churc1, Ciao2b, Cisd1, Ckm, Clic2, Clic4, Clpx, Clu, Copa, Cope, Cops6, Cops9, Cox18, Cox5a, Cox7a2l, Cox7b,
Cs, Csde1, Ctnnal1, Ctsf, Cxxc5, Cycs, Dcn, Ddc, Ddi2, Dennd5a, Depp1, Dhrs11, Dlc1, Dmac1, Dnaaf9, Dnajc15, Doc2g, Dot1l, Dpagt1, Dpp7, Dstn, Dusp11, Dync1i2, Dynll1, Echs1,
Egln1, Eif4e, Eif5, Emc10, Enc1, Fam174a, Fbxo9, Fgf9, Fhl1, Fhl2, Fos, G0s2, G3bp2, Gabarap, Gask1b, Gja1, Gnb1, Golga7, Gpc1, Hacd1, Hacd2, Hadhb, Hbs1l, Hibadh, Hnrnpk,
Hopx, Hprt1, Hrc, Hspa5, Hspa8, Hspb6, Hspb8, Htra3, Ifrd1, Igfbp5, Igfbp6, Immt, Inha, Inpp5a, Irf7, Itgb1, Itm2c, Ivd, Jun, Junb, Kank1, Kcnk3, Kiaa1191, Klf4, Kpna3,
Lage3, Ldha, Ldhal1, Lgals3bp, Lmod2, LOC100910973, LOC685548, LOC690109, Ltbp4, Lyz2, Macrod1, Macroh2a1, Maf1, Maged2, Marchf6, Mccc1, Med24, Med25, Mfn2, Mgp, Micos10, Mims1, Mknk1, Mpc1, Mrfap1,
Mrpl28, Mrpl43, Mrps16, Mrps33, Mrps5, Mrps7, Mtus1, Myadm, Myh9, Nap1l4, Napa, Ncoa1, Ndufb10, Ndufb11, Ndufb5, Ndufb8, Ndufs2, Ndufs7, Ndufv2, Nfe2l1, Nme1, Nme2, Nnt, Nudt4, P4hb,
Pacc1, Pde4dip, Pdlim3, Penk, Pfdn5, Pgam1, Pgk1, Pgm2, Phb2, Pitpnb, Pkdcc, Pkig, Plaa, Plcg1, Pln, Plpp3, Pmp22, Pnrc1, Pole4, Polr2f, Postn, Ppp1r3c, Ppp1r9b, Ppp2ca, Ppp2cb,
Prkar1a, Prph, Prps1, Psma6, Psmb7, Psme1, Ptpn7, Pyroxd2, Rab11fip5, Rbbp7, Rcan2, Rdh10, Rela, Retreg1, Rgs2, Rhoa, Rhoc, Rhot1, Rnase4, Rnf10, Rnf114, Rnpep, Rock2, Rpl23, Rps17,
Rps19, Rps20, Rps6, RT1-Da, S100a16, Sar1b, Scn7a, Sdcbp, Sdhb, Sdhd, Selenof, Selenop, Selenow, Sh3bgr, Shisa5, Sik1, Slain2, Slc30a9, Sln, Snrnp27, Snw1, Snx33, Snx5, Sod2, Sorbs1,
Sorbs2, Spink8, St3gal6, Stat3, Sub1, Sypl1, Tarbp2, Tcp1, Tfrc, Thada, Tjp1, Tmcc2, Tmem11, Tmem14c, Tmem256, Tmem38a, Tmem50b, Tpm1, Tpm2, Tppp3, Tprg1l, Tpt1, Tsc22d1, Tspan3, Ttc28,
Tuba1b, Txn1, Txnip, Tyrobp, Ube2b, Ubqln1, Ucp2, Ugp2, Uqcc2, Uqcrc2, Uqcrh, Urod, Usp28, Vdac2, Vim, Wsb2, Xirp1, Zfp36

Set: Nadolol-1500 mg/kg in CMC-Rat-Heart-5d
